Gene list: BRD-A12822115
Species: Homo sapiens
Database: Harmonizome dataset LINCS L1000 CMAP Chemical Perturbation Consensus Signatures
Set type: small molecule perturbation
Association: gene-small molecule associations by differential expression of gene following small molecule perturbation
Measurement: gene expression by L1000 assay

Increased expression (223):
LY6G6D, MAL, CCNE1, ST7L, PAK2, ASCC3, ADAMTS8, ANKRD2, RIMS1, PAX1, BCAT2, NABP1, SPANXD, GRM4, CSF3, IQSEC3, PRKAA1, WDR3, SLC4A1, TLL2, RRP8, OTULINL, TNNT3, HBD, GBP1,
C22orf31, OBP2A, FUT1, ACTR3, CASS4, H2BC12, MMP10, FGF23, AOAH, POU3F4, PSMD5, TBX21, PCDHB13, MICU2, TBC1D29P, GUCY1A2, HAPLN2, NCR1, GCA, HCN2, SEM1, RNF126P1, FGF18, CAPZA1, SOCS3,
MTSS2, TFAP2A, PDHA2, GZMM, SLC25A30, STAT4, DIMT1, CXCL1, LCN1, XCL1, TNNT1, IL3, PLA2G2E, ADRB2, EIF4E, PCDHB6, PTP4A2, TRIAP1, EYA4, BTN2A3P, GZMB, HSD17B8, VCAM1, WNT11, CST8,
OPRD1, CAV3, ADGRA2, HTR3B, RGS3, EEF1AKMT2, CXCL8, CTNNA3, MATN3, NTF3, SNCA, CCNA2, CD19, MRPL2, BYSL, FBXW10B, CYP1A1, INO80D, TAF11, LUZP1, PCDH12, PREP, ACTL7B, IL1B, AMOTL2,
GZMH, RRP15, MME, VPS52, OR1D2, ARHGAP28, HBQ1, NISCH, LEPR, PKD1L1-AS1, TIMM50, CXCL6, RASIP1, PRAMEF12, PCBP4, GJA8, KRT23, MED4, DHX15, PACC1, UFM1, CKM, URB2, HOXC8, SOX15,
ZBED2, GLRA2, MTRR, SCN10A, SEC14L3, LSM12, ACTN3, DKK2, PAK1IP1, GCNT4, NDOR1, KIR2DS4, SHISAL1, MAPK9, C1GALT1C1, OTOF, TAX1BP3, LATS1, SPAG6, TRIP13, TEX28, CEACAM3, HTR1B, INSL3, SCNN1D,
TFDP3, PARK7, CD244, GDF2, KRT4, MYO1F, ALAS2, PLEKHA4, PPP1R37, ROBO4, IL12B, IFITM2, KANK3, POU3F3, GPR37L1, NNMT, CLTCL1, TRPC3, ADARB2, NCBP3, DKK4, UBE2C, MAP4K2, TSSK2, ZNF35,
TNF, IL1RN, VWA1, CNTN2, VSX1, IFNG, NUP153, C1orf216, SSX7, SLC13A4, KLF1, DYNC1LI1, TMSB4Y, TGM1, APOA4, ABCE1, FGFR4, POFUT1, CRLF2, PSMB9, KCNC3, DGCR11, MYH13, PCP4, ADGRL1,
PSG9, SLITRK5, MEST, IL12RB2, SKIC2, MPP3, SNX4, ACTL7A, TNP1, LMNB1, LLPH, EXTL1, ELOVL6, FOLR3, LHX5, GABRB2, RSPH6A, PTPRU, APOA1, CHST12, KCNK15, DDX6, CDC14A

Decreased expression (201):
FBXL14, MARF1, TXNRD1, CLN3, PLCH1, METTL25B, ZNF3, CFAP44, BAG3, AP3S2, MLXIP, REPS1, ABHD4, SETD5, CEBPB, IQGAP2, GORASP2, HSPA6, DDIT4, NUMB, AHSA1, GNE, BCL2L13, SLC16A10, MFSD6,
RNF186, ARHGAP32, MAFG, LRIF1, ABCD4, AHCYL2, MORC4, ASF1A, TAOK3, CIITA, FICD, PDXDC1, EEF1AKMT3, TSC22D3, RGP1, SCD, MCOLN3, AKR1B10, PDIA6, RNFT2, GATAD1, CATSPERB, PATJ, JOSD1, MRPL18,
TRIB3, FGD6, RHPN1-AS1, NPIPA1, GGA2, LINS1, PHF20L1, DHRS2, ITPR1, NR3C2, BCO1, ANKH, ZBTB39, ZNF510, CADPS2, EIF5, ZNF281, CALCOCO2, FKBP4, TESC, MERTK, SMOX, IARS1, PHKA1, SCAPER,
PCNT, SULT1A1, RBM47, DCLK2, TULP3, IRS2, PTPRR, DNAJB1, SAV1, TTLL7, SQSTM1, ING4, ADORA3, DENND4C, ARL14, IFFO1, OPN3, FLNB, HTN3, PKD1P1, RPH3AL, PDCD6IP, TACC2, TJP1, MYB,
ARHGAP17, ATP1B2, PDE8A, PDE3B, ZC3HAV1, MKNK2, MAPK10, GTF2H2B, KRCC1, ACVR2B, TCP1, AKAP9, P4HB, CUX1, SLCO1C1, PGD, PEX12, BAIAP3, ZNF107, ZSCAN32, TRIM66, SMIM14, BRCA2, GFPT1, ZNF557,
TRIP11, TRAK1, DCTN2, CNPY2, PNRC1, MANBA, PARP16, NUP210, IL1R2, RREB1, TMBIM1, DIP2C, SHMT2, PLEKHA1, TYK2, NSFL1C, ZNF189, ADPRM, ARHGAP44, AVIL, CDKL3, PEX11A, TESK2, NMB, DYRK4,
PHC1, SLC23A2, RASA4, ATF4, CD180, INSR, SOD1, ZBTB40, PFKFB2, STC2, AFF1, CEBPG, PSMD11, CARS1, AGO2, PAN2, ANO1, HSPB1, PDK4, SULT1A2, CHCHD2, AMFR, BANP, MYO5C, RBM41,
CDK2AP2, DAPK1, TENT5A, SEC13, HSP90AA1, ALKBH1, ZNF23, PPP1R3C, SIPA1L1, ATG13, DCLRE1C, MAU2, SLC2A11, DNAJB9, TPD52, SEC61G, ZNF227, REPIN1, PI4KA, NUDT9, IER5, DNASE2B, ZNF133, CROCCP2, FBP1,
RETREG1
